Organism: Homo sapiens
Source: CM4AI KOLF21J CRISPRi Gene Perturbation Atlas, Harmonizome

Up-regulated genes (275):
ABCA9, ABCB1, ABCG4, ABCG8, ABHD15, ACACB, ACRBP, ACY3, ADGRE3, AKR1B15, AKR1D1, ANKRD12, ANKRD18A, ANXA1, APBB1IP, ARHGEF15, ARL4A, ASB14, ASPA, ATP11A, ATP1A4, AXIN2, B4GALNT2, BARX2, BHLHE40,
BOLL, BTK, C13orf46, C17orf114, C1QL2, C2CD4D, C6orf52, CACNG3, CALHM5, CAMK1G, CARNS1, CCDC154, CCDC9B, CD200, CDCP2, CDPF1, CELA2A, CEP170B, CES5A, CFAP45, CFAP52, CFAP61, CHODL, CHRM4, CHRNA6,
CKM, CLCNKB, CLDN6, CLEC18C, CLIP1, CMKLR1, CRYGB, CSMD3, CTCFL, CTRC, CUL4B, CXCL13, CXCL2, CXorf65, CYP2A7, CYP2C8, DAO, DBF4B, DCLK1, DISP2, DLX3, DUOX1, DUSP12, EFCAB12, ELOVL3,
EMP1, EPHB1, ERICH4, ETV2, EWSR1, FAM3D, FAT1, FGFBP1, FHIP1B, FKBP7, FMOD, FOXD1, FOXK1, FOXP3, FXYD3, GAGE10, GATA2, GCOM1, GDF9, GGT5, GLYCTK, GOSR2, GPR12, GPR33, GPR68,
GPRC6A, GPX6, GRIN1, GRP, GRXCR1, GUCY1A1, H1-8, HAPSTR2, HHATL, HLA-DRB5, ICA1, IFNL4, IGLON5, IL19, IL33, INSL3, IPO7, ITGA10, IZUMO3, JSRP1, KANTR, KBTBD12, KCNA6, KCNE4, KCNF1,
KL, KLLN, KMO, KRTAP13-4, LOC102723971, LOC124905976, LPO, LRIT3, LRRC15, LRRC2, LRRN4, MAL, MAP1LC3C, MAP3K19, MAPK15, MATN4, ME1, MED19, MEPE, MRPS6, MS4A6E, MUC13, MYADML2, MYH13, MYO15A,
MYO16, MYOC, MZB1, NAALADL2, NACAD, NCDN, NHERF1, NMUR1, NOL6, NPIPA9, NUP98, NXPE3, NYAP2, OCSTAMP, OLIG1, OR2AJ1, OR52A5, OR56A3, P2RX7, PACSIN1, PBOV1, PCDHB12, PCK1, PCSK7, PDP1,
PDZD7, PLA2G2C, PLCL2, PM20D1, POLQ, POSTN, PPWD1, PRAP1, PRODH, PROZ, PSMB9, PSMD1, PTK6, PTPN20, RANBP2, RBM20, RBM28, RFC5, RFX2, RIN1, RLBP1, RNF212B, RNF222, RPEL1, RSPH1,
RSPO1, RTN4RL1, RUFY4, RUMY1, RUNX2, S100G, SACK1H, SAMD11, SAMD15, SAP25, SART1, SCN7A, SDF4, SECISBP2L, SEL1L, SEL1L2, SEPTIN14, SERPINB4, SERTM1, SERTM2, SFRP4, SIK1, SLC12A3, SLC15A5, SLC28A1,
SLC35E4, SLC46A3, SLC5A11, SPINK9, SPMIP10, SPNS2, SRGN, SRSF2, ST8SIA4, STRA6, STX17, TAFA3, TAMM41, TAS2R1, TBX15, TCERG1, TEP1, TGM5, THPO, THUMPD2, TLDC2, TLR5, TMED2, TMEM120B, TMEM186,
TMEM235, TMEM275, TMEM40, TMTC3, TNFRSF19, TNFRSF1A, TNFSF13B, TPH1, TRPM2, TSPAN18, UBE2L5, UNC93A, URB2, USP50, UTP15, VASP, VN1R1, VWC2L, WNK4, WNT2, ZAR1L, ZBED4, ZNF436, ZNF544, ZNF614

Silenced gene: UBR1
